Locuses With Increased DNA Methylation In Frontal Lobe Region Of AD Vs Control GSE72778
Homo sapiens, Enrichr library HDSigDB Human 2021

Study: GSE72778
Set type: gene signatures collected for Huntington's disease research
Resource: https://www.hdinhd.org/

Genes (1469):
AARS2, ABCA17P, ABCA3, ABCB7, ABCD1, ABHD15, ABHD2, ABR, ACAP1, ACOT9, ACRBP, ACSL4, ACTA1, ACTN2, ACTRT3, ADAM10, ADAM11, ADAMTS17, ADCY9, ADD3, ADGRG1, ADGRG2, ADGRL4, ADO, ADRA1A,
ADRA1D, AFF2, AFF3, AGAP1, AGAP2, AGBL4, AGRN, AIFM1, AIRE, AK1, AKAP11, AKR1A1, AKT3, ALDH1A3, ALDH3A1, ALDH7A1, ALDOC, ALG13, ALPK3, ALX1, ALX4, AMDHD2, AMER1, AMER2, AMER3,
AMMECR1, AMN, AMOT, ANGPTL6, ANK2, ANK3, ANKRD11, ANKRD37, ANKRD44, ANKS1A, ANP32A, ANP32CP, ANTKMT, ANTXR2, AP1S2, AP3M2, APBB2, APC2, APEX2, APLN, APOB, APOO, APOOL, AR, ARAF,
ARHGAP4, ARHGAP45, ARHGAP6, ARHGEF17, ARHGEF3, ARHGEF6, ARHGEF9, ARID5B, ARL15, ARMCX1, ARMCX2, ARMCX3, ARMCX4, ARMCX5, ARMCX5-GPRASP2, ARMCX6, ARSA, ARX, ASAH1, ASPNAT, ATF6B, ATG16L2, ATG4A, ATP2A3, ATP6AP1,
ATP6AP2, ATP7A, ATRX, AVPR1A, B3GNT9, B4GALNT3, BAALC, BASP1, BCAP31, BCAT1, BCL7C, BCOR, BCORL1, BEX1, BEX2, BEX3, BEX4, BGN, BIRC8, BMP4, BMP7, BMP8A, BMP8B, BNC1, BNIP3,
BOLA1, BRCC3, BRWD3, BTBD19, C1GALT1C1, C1QL1, C2CD4B, C2CD4D, CABCOCO1, CACNA1F, CADM1, CALB1, CAMK2N2, CAMTA1, CARD14, CARMIL2, CASK, CBLN4, CCDC160, CCDC22, CCDC3, CCK, CCNA1, CCNQ, CCNYL1,
CCNYL2, CCNYL3, CCR10, CD164L2, CD247, CD6, CD81, CD99L2, CDC14B, CDC14C, CDC42EP5, CDH1, CDH9, CDK16, CDK18, CDK5R1, CDK6, CDKL2, CDKL5, CDKN1C, CDX4, CELSR3, CENPB, CENPI, CEP104,
CERS4, CES4A, CETN2, CFAP184, CFAP251, CFAP47, CHAT, CHCHD10, CHIC1, CHM, CHN2, CHPF, CHRDL1, CHST7, CIART, CIDEA, CILP2, CIMIP2C, CITED1, CKB, CLCN4, CLCN5, CLDN15, CLEC2L, CLIC6,
CLIP2, CLPTM1, CMC4, CMIP, CMPK1, CMTM5, CMYA5, CNKSR2, CNNM2, CNP, CNRIP1, CNTN1, CNTN4, CNTNAP2, CNTNAP5, COG2, COL18A1, COL4A5, COL4A6, COL9A2, COMT, CORO6, COX7B, COXFA4L2, CPEB1,
CPEB3, CPEB4, CPT1B, CPT1C, CR1, CR1L, CRACDL, CRISP2, CRISPLD2, CRMP1, CRYGN, CSGALNACT1, CSMD2, CSNK1D, CSTF2, CTIF, CTPS2, CUL4B, CYB5R2, CYP24A1, CYP26C1, DACH2, DARS1, DBNDD2, DBP,
DBX1, DCAF12L1, DCAF12L2, DCHS2, DCTN1, DCTN4, DCUN1D2, DCX, DDR1, DDX3Y, DEF6, DENND10, DENND10P1, DENND1C, DERL3, DES, DFFB, DGKK, DHCR24, DHH, DHX40, DIAPH2, DIO3, DIP2C, DIPK1C,
DISC1, DIXDC1, DKC1, DLG3, DLL1, DLL3, DLX6, DLX6-AS1, DMD, DMRT2, DMRTA2, DNAAF6, DNAI1, DNAJB5, DNAJC6, DNALI1, DNASE1L1, DNM3, DOC2B, DOCK1, DOCK11, DOT1L, DPM2, DPYS, DPYSL4,
DPYSL5, DRAXIN, DSC3, DSCAML1, DUOX1, DUOX2, DUSP1, DUSP15, DUSP6, DUSP9, DYNC1I1, DYNLT3, DYNLT5, EBF1, EBF2, EBF3, EBF4, EBP, ECE2, ECEL1, ECHDC1, ECHDC3, EDA, EDARADD, EDNRB,
EFCAB3, EFCC1, EFNB1, EGFL6, EGR3, EGR4, EHBP1L1, EHD4, EIF1AX, EIF1AY, EIF2AK4, EIF3M, ELAVL3, ELF4, ELK1, ELL2, ELMOD1, ELOVL4, EMD, EML3, EMP3, EMX1, EMX2, EMX2OS, ENOX2,
EOLA1, EOLA2, EPHX3, EPO, ERBB3, ERCC6L, ERGIC1, ESPN, ESR1, ESX1, EXOC3L4, F8, F8A1, F8A2, F8A3, FA2H, FAM110B, FAM120C, FAM124A, FAM131A, FAM131B, FAM13C, FAM163A, FAM181B, FAM199X,
FAM219A, FAM3A, FAM47E, FAM47E-STBD1, FAM50A, FANCB, FBLL1, FBXL14, FBXL21P, FBXO17, FBXO21, FBXO39, FEZ1, FGD1, FGF13, FGFR2, FHL1, FHL2, FIGNL2, FKBP1B, FKBPL, FLNA, FLNB, FLVCR2, FMC1,
FMC1-LUC7L2, FMR1, FNDC11, FOSB, FOXC2, FOXD3, FOXE3, FOXF1, FOXF2, FOXI2, FOXJ3, FOXK1, FOXK2, FOXL1, FOXL2, FOXO1, FOXO4, FOXP4, FRAS1, FRMD5, FRMPD4, FTL, FTSJ1, FTX, FUNDC2,
FUOM, FXYD1, FXYD3, FXYD6, FXYD6P3, FXYD7, FYN, FZD7, FZD9, G6PD, GAB3, GABRA3, GABRE, GABRQ, GALNT10, GALNT12, GAS2L1, GATA2, GATA3, GATA4, GATA5, GATA6, GATM, GBX2, GCNT2,
GDF7, GDI1, GDNF, GDPD2, GEMIN7, GEMIN8, GFI1, GFRA1, GIMAP1, GLA, GLCCI1, GLIPR1L2, GLRA1, GLT1D1, GLUD1, GLUD2, GNG7, GNL3L, GNPNAT1, GON4L, GPC3, GPC4, GPC5, GPKOW, GPM6B,
GPR101, GPR158, GPR173, GPR19, GPR26, GPR37, GPR37L1, GPR50, GPR6, GPR62, GPR85, GPRASP1, GPRASP2, GPX1, GRAMD1B, GRIA2, GRIA3, GRID1, GRIK2, GRIPAP1, GRM1, GRM2, GRM3, GSAP, GSC,
GSPT2, GSX1, GTF2H4, GUCY2D, H1-1, H2BC18, H3C13, H3C14, H3C15, HAS1, HAUS7, HCCS, HCFC1, HDAC4, HDAC6, HDAC8, HDHD5, HDX, HENMT1, HEPH, HHIP, HK2, HLA-DRB1, HLA-DRB3, HLA-DRB4,
HLA-DRB5, HLCS, HMGB3, HMGN5, HNF1B, HNRNPF, HNRNPH2, HOATZ, HORMAD2, HOXA2, HOXA3, HOXA4, HOXA5, HOXA6, HOXA7, HOXB1, HOXB3, HOXB4, HOXB6, HOXB7, HOXB9, HOXC4, HOXC5, HOXC6, HOXD10,
HOXD11, HOXD8, HOXD9, HPRT1, HR, HS3ST3B1, HS6ST2, HSD17B1, HSD17B10, HSPA1A, HSPA1L, HSPA2, HTATSF1, HTR2C, HTRA1, HUWE1, ICAM5, IDH3G, IDS, IER3, IGBP1, IGBP1C, IGF1R, IGF2, IGF2-AS,
IGSF1, IGSF11, IKBKG, IKZF3, IL13RA1, IL1RAPL1, IL1RAPL2, IL4I1, IL7, INSM2, INSRR, INTS6L, IQCK, IQSEC2, IRAK1, IRF2BP1, IRF6, IRS2, IRS4, IRX1, IRX2, IRX4, IRX5, ISL1, ISLR2,
ISM1, ISOC2, ITM2A, ITPKB, ITPRIPL2, JADE3, JAM3, JARID2, JPH4, KCNA7, KCNAB3, KCNC1, KCNC3, KCNC4, KCND1, KCNE5, KCNG4, KCNIP3, KCNJ12, KCNJ18, KCNN4, KCTD11, KDM3B, KDM4C, KDM5C,
KDM5D, KDM6A, KDR, KHSRP, KIAA0930, KIF17, KIF1A, KIF21B, KIF3A, KIF4A, KIF4B, KL, KLC2, KLF14, KLF8, KLHL13, KLHL15, KLHL34, KLHL35, KLHL4, KNSTRN, KRT19, KRT7, KRT77, KRT84,
KY, L1CAM, LAG3, LAGE3, LAMB3, LAMP2, LANCL3, LAS1L, LBX1, LBX2, LDOC1, LEFTY2, LGALSL, LHX6, LHX8, LIG4, LIMCH1, LIMS2, LINGO3, LMNB2, LMTK1, LMX1A, LMX1B, LONRF2, LONRF3,
LOXL2, LPAR5, LPIN1, LRATD1, LRATD2, LRBA, LRCH2, LRIF1, LRP1B, LRP5, LRRC10B, LRRC71, LRRFIP1, LTK, LYRM4, LYSMD1, MAB21L2, MACROD1, MACROD2, MACROH2A2, MAFF, MAGED1, MAGED2, MAGEE1, MAGEE2,
MAGEH1, MAGIX, MAGT1, MAML3, MAMSTR, MAOA, MAOB, MAP1B, MAP1LC3A, MAP3K11, MAP3K15, MAP4K1, MAP4K4, MAP7D2, MAP7D3, MAPK15, MARCKS, MATN2, MBNL3, MBP, MBTPS2, MCC, MCF2, MCF2L, MCTS1,
MECP2, MED12, MED14, MEDAG, MEGF11, MEIS3, MEIS3P1, MEIS3P2, METTL16, MEX3D, MGA, MGAT3, MGMT, MICA, MICB, MID1, MID1IP1, MID2, MIR106A, MIR1247, MIR196A1, MIR346, MIR718, MIXL1, MKX,
MLXIPL, MMGT1, MMP15, MMRN2, MOCS1, MOG, MORC4, MORF4L2, MOSMO, MOSPD1, MOSPD2, MPDU1, MPL, MPP1, MPP2, MPPED1, MRPL28, MRPL32, MRTFB, MSC, MSL3, MSN, MSX2, MTA2, MTA3,
MTCL2, MTCP1, MTM1, MTMR1, MTMR11, MTMR7, MTURN, MYADML2, MYO10, MYO1D, MYO1F, MYO1G, N4BP2L2, NAA10, NACAD, NAGS, NAP1L2, NAV1, NBEAL2, NCAM1, NDE1, NDP, NDRG4, NDUFA1, NDUFB11,
NEFM, NEURL4, NEUROG2, NEXMIF, NFASC, NFE2L3, NFIC, NFIX, NHLH2, NHS, NHSL2, NHSL3, NIPAL4, NKAIN4, NKAP, NKRF, NKX2-2, NKX2-4, NKX3-1, NKX6-1, NKX6-2, NLGN3, NLGN4X, NLGN4Y, NOL4L,
NONO, NOS1AP, NOTCH1, NOTCH4, NPAS3, NPM2, NPPC, NPTX2, NR0B1, NR3C1, NR5A1, NRBF2, NRDE2, NRIP2, NRIP3, NRK, NRP2, NRSN1, NRTN, NRXN2, NSD1, NSDHL, NSUN5, NSUN5P2, NTRK1,
NTSR2, NUB1, NUDT1, NUDT10, NUDT11, NUP62CL, NXPH1, NXPH2, NXPH4, NXT2, NYAP1, OBSCN, OCRL, OFD1, OGT, OLIG2, OPHN1, OSBPL5, OSR2, OTUD5, OTX2, PABIR2, PABIR3, PABPC1L2B, PABPC5,
PACRG, PADI2, PAK3, PANK4, PAPLN, PAQR6, PAQR9, PARD6G, PAX3, PAX6, PAX9, PBDC1, PBX1, PCDH11X, PCDH11Y, PCDH17, PCDH19, PCDH7, PCDH8, PCDHB1, PCDHGA1, PCDHGA10, PCDHGA11, PCDHGA12, PCDHGA2,
PCDHGA3, PCDHGA4, PCDHGA5, PCDHGA6, PCDHGA7, PCDHGA8, PCDHGA9, PCDHGB1, PCDHGB2, PCDHGB4, PCDHGB5, PCDHGB6, PCDHGB7, PCDHGB8P, PCDHGC3, PCDHGC4, PCDHGC5, PCED1A, PCSK1N, PCSK9, PCYT1B, PDE1A, PDE4C, PDE4D, PDE8A,
PDGFRA, PDHA1, PDK3, PDLIM2, PDZD11, PDZD4, PEA15, PENK, PER3, PFN3, PGK1, PGRMC1, PHACTR1, PHAX, PHF6, PHF8, PHKA1, PHKA2, PHLDB1, PHYHIPL, PIEZO2, PIGA, PIM2, PIN4, PIR,
PITPNC1, PITX1, PJA1, PJVK, PKP1, PLCB2, PLD4, PLEC, PLEKHB1, PLEKHO2, PLLP, PLP2, PLPP4, PLXNA3, PLXNB1, PLXNB3, PLXNC1, PNCK, PNMA3, PNMA8B, PNMT, POLA1, POMGNT2, PORCN, POU3F1,
POU3F2, POU3F3, POU3F4, PPP1CC, PPP1R13L, PPP1R14A, PPP1R3F, PPP2R1A, PPT2, PQBP1, PRAF2, PRAG1, PRDM13, PRDM14, PRDM16, PRDM6, PRDM8, PRDX4, PRICKLE3, PRKCZ, PRKRA, PRKX, PRKY, PRLHR, PRND,
PROM1, PROSER2, PRPH, PRPS1, PRPS2, PRR7, PRRG1, PRRT1, PRRT3, PSMA2, PSMB10, PSMD10, PTCHD1, PTGDS, PTMA, PTPDC1, PTPRF, PTPRN2, PTPRS, PWWP3A, PXK, PYY, PYY3, QKI, QRFPR,
RAB11FIP1, RAB11FIP4, RAB1B, RAB1C, RAB33A, RAB35, RAB39A, RAB39B, RAB9B, RADIL, RADX, RAI2, RALGDS, RAP2C, RASA3, RASD1, RASGEF1C, RASL11B, RAVER1, RBBP7, RBFOX1, RBM10, RBM3, RBM41, RBMX,
RBMX2, RDH10, REC8, RENBP, REPS2, RERE, RFESD, RGN, RGS10, RGS14, RGS20, RGS22, RGS9BP, RHOB, RHOBTB3, RHOD, RHPN2, RHPN2P1, RIBC1, RIBC2, RIC3, RIN3, RLIM, RNF112, RNF113A,
RNF128, RNF207, RNF208, RNF32, RNF39, RNPC3, RNPS1, RP2, RPA2, RPGR, RPL36A, RPL39, RPP25, RPS4X, RPS6KA3, RPS6KA6, RPS6KL1, RRAGB, RTL4, RTL5, RTL8A, RTL8B, RTL8C, RTL9, RTN1,
RTN4RL1, RTP1, RUNX2, RUNX3, S100B, SALL3, SAMD11, SARM1, SAT1, SCD, SCML2, SCN2B, SCNM1, SCRT2, SCUBE1, SDCBP2, SDCCAG8, SDHD, SEC14L1, SEC31B, SEMA3B, SEMA4B, SERP2, SERPINB9, SGK1,
SH3BGRL, SH3BP4, SH3KBP1, SHB, SHE, SHISA2, SHISA6, SHLD2, SHOX2, SHROOM2, SHROOM4, SIGLEC15, SIM1, SIX3, SIX6, SKAP1, SKI, SLC10A3, SLC12A5, SLC12A8, SLC16A1, SLC16A11, SLC16A2, SLC17A7, SLC18A3,
SLC1A2, SLC22A23, SLC25A10, SLC25A14, SLC25A43, SLC25A5, SLC25A53, SLC35A2, SLC38A3, SLC38A4, SLC38A5, SLC43A1, SLC44A2, SLC4A4, SLC6A1, SLC6A4, SLC6A6, SLC6A8, SLC7A10, SLC7A3, SLC7A5, SLC8A2, SLC9A3, SLC9A6, SLC9A7,
SLC9D1, SLITRK1, SLITRK2, SLITRK4, SMAD2, SMARCA1, SMC1A, SMC1B, SMIM10, SMIM10L2A, SMIM10L2B, SMS, SMURF1, SNCG, SNED1, SNORD61, SNX12, SNX21, SNX25, SNX31, SOD3, SORBS1, SOWAHA, SOWAHD, SOX1,
SOX10, SOX18, SOX2, SOX2-OT, SOX3, SOX5, SP5, SP6, SP8, SPACA5, SPACA5B, SPAG6, SPART, SPATA18, SPATS1, SPEG, SPG11, SPI1, SPIB, SPIN4, SPOCK2, SPOCK3, SPON1, SQLE, SRCIN1,
SRGAP3, SRPK3, SRPX, SSBP3, SSC4D, SSR4, SST, SSTR1, SSTR4, ST18, ST7, STAG2, STARD3, STARD8, STEEP1, STK26, STK32C, STMN4, STXBP5L, SULT4A1, SUV39H1, SYCN, SYDE1, SYN1, SYNE3,
SYNGAP1, SYNPO, SYP, SYT11, SYT14, SYT15, SYT15B, SYT16, SYTL1, SYTL4, TAB3, TACC2, TADA2B, TAF1, TAF1L, TAF4, TAF9B, TAFA1, TBC1D1, TBC1D25, TBC1D8B, TBCD, TBL1X, TBL1Y, TBX1,
TBX15, TBX2, TBX22, TBX3, TBX4, TCEA2, TCEAL1, TCEAL3, TCEAL5, TCEAL7, TCEAL8, TCEAL9, TCEANC, TEKTL1, TEX26, TF, TFAP2A, TFAP2B, TFDP1, TFDP3, TFE3, TGFBR2, TGM2, THAP3, THBD,
THBS1, THOC2, THRB, TIMM13, TIMM17B, TIMM8A, TIMM8B, TIMP1, TLE1, TLX2, TMEFF2, TMEM132C, TMEM164, TMEM171, TMEM185A, TMEM229A, TMEM232, TMEM255A, TMEM26, TMEM35A, TMEM45B, TMEM47, TMLHE, TMSB15A, TMSB4X,
TMTC1, TNFAIP2, TNFRSF10A, TNFRSF10B, TNFRSF10C, TNFRSF10D, TNK1, TNRC6C, TNS2, TNS3, TNXA, TNXB, TOR4A, TOX3, TP53I13, TPBG, TRAF3IP2, TRAPPC2, TRIL, TRIM15, TRIM2, TRIM59, TRIM67, TRIM71, TRIM72,
TRIM9, TRMT2B, TRO, TRPC4, TRPC5, TRPS1, TSC22D3, TSPAN10, TSPAN14, TSPAN6, TSPAN7, TSPYL2, TSPYL5, TSR2, TTBK1, TTC12, TTC22, TTLL9, TTYH1, TTYH2, TWIST2, TXLNG, TYRO3, UBA1, UBASH3B,
UBE2A, UBL4A, UBQLN2, UBTD1, UGT8, UHRF1, ULK2, UNC5B, UNC79, UPF3B, UPK3B, UPP1, UPRT, UQCRC1, USP11, USP27X, USP42, USP51, USP9X, UTP14A, UTP14C, UTY, UXT, VARS2, VAV2,
VAX1, VBP1, VGF, VMA21, VPS13D, VPS16, VPS37B, VSIG10L, VWA1, VWA3B, VWA8, VWC2, WDFY3, WDR13, WDR26, WDR44, WDR45, WDR86, WHRN, WNK3, WNK4, WNT1, WNT6, WTIP, XIAP,
XK, XKRX, YIPF6, YY1AP1, ZBTB12, ZBTB33, ZBTB38, ZBTB45, ZBTB46, ZC3H12D, ZC4H2, ZCCHC12, ZCCHC14, ZCCHC18, ZDHHC12, ZDHHC15, ZDHHC9, ZFPM1, ZIC3, ZIC4, ZIK1, ZMAT1, ZMIZ1, ZMYM3, ZNF182,
ZNF185, ZNF205, ZNF275, ZNF280C, ZNF287, ZNF354A, ZNF385A, ZNF449, ZNF503, ZNF518B, ZNF598, ZNF605, ZNF608, ZNF711, ZNF790, ZSCAN18, ZXDA, ZXDB, ZYG11A
